Set: CPC012 MCF7 6H-BRD-K16290432-10.0
Species: Homo sapiens
Database: Enrichr library LINCS L1000 Chem Pert
Set type: genes differentially expressed after treatment with a drug or compound
Resource: https://clue.io/

Up-regulated or higher (13):
- AMDHD2 (amidohydrolase domain containing 2)
- ASRGL1 (asparaginase and isoaspartyl peptidase 1)
- CAPN10 (calpain 10)
- BTF3P11 (basic transcription factor 3 pseudogene 11)
- ADH5 (alcohol dehydrogenase 5 (class III), chi polypeptide)
- PTK2B (protein tyrosine kinase 2 beta)
- ID2 (inhibitor of DNA binding 2)
- TRIM13 (tripartite motif containing 13)
- DHRS12 (dehydrogenase/reductase 12)
- AKR1C1 (aldo-keto reductase family 1 member C1)
- EDA (ectodysplasin A)
- FUBP1 (far upstream element binding protein 1)
- SMNDC1 (survival motor neuron domain containing 1)

Down-regulated or lower (8):
- ARHGAP19 (Rho GTPase activating protein 19)
- TAPBPL (TAP binding protein like)
- ARMH3 (armadillo like helical domain containing 3)
- AGL (amylo-alpha-1,6-glucosidase and 4-alpha-glucanotransferase)
- RBKS (ribokinase)
- COMMD8 (COMM domain containing 8)
- CHRNA5 (cholinergic receptor nicotinic alpha 5 subunit)
- ARHGAP22 (Rho GTPase activating protein 22)
